# Wiltype Ctr1 Depleted Cu GSE121322 2

Organism: Mus musculus
Source: Enrichr library RNAseq Automatic GEO Signatures Mouse
Set type: genes differentially expressed between conditions of a GEO RNA-seq study

Up-regulated or higher (250):
5730409E04Rik, Abca1, Acaa1b, Acad11, Acad12, Acadvl, Acot2, Acss2, Acyp2, Adam8, Adcy1, Adgrg1, Adm2, Ak1, Aldh4a1, Aldh6a1, Alox5, Ank1, Ank3, Ankrd29, Apc2, Arhgap20, Arhgef10l, Arhgef28, Arhgef4,
Asap3, Atf5, Atg9b, Atoh8, Atosa, Bmp2, C1qtnf5, C1ra, C1rb, C1s1, Cadm2, Cage1, Capn5, Ccdc13, Cdkn1a, Celf5, Cercam, Cfap96, Chd2, Chmp2b, Ckmt1, Col9a3, Colq, Coro2a, Coxfa4l2,
Cpne2, Cpz, Crocc2, Csgalnact1, Cstpp1, Ctsf, Cutal, Cxcl12, Cyp2c23, Cys1, Dbp, Dcxr, Ddit3, Dhrs9, Dkk1, Drc12, Drc2, Duox1, Duox2, Dzip1, Ech1, Ecm1, Ecm2, Ednrb, Efr3b,
Eln, Entpd5, Esrra, Exoc3l2, Exoc7, Fabp4, Fah, Fam124a, Fam13c, Fam53b, Fcgbp, Fndc10, Foxred2, Galnt13, Gdf15, Ggt5, Gna15, Gp1bb, Gpr19, Grhl1, Gria3, Gse1, Hebp1, Hemk1, Hoatz,
Hpn, Hr, Hyal1, Id1, Ifitm10, Igdcc4, Igtp, Il18, Impact, Insyn2a, Iqank1, Itgad, Jak3, Kcnab1, Kif9, Klhdc1, Klhl10, Klhl8, Lama3, Ldhb, Lgals3bp, Lgals9, Lgr4, Lrrc51, Lynx1,
Lypd6b, Mab21l3, Maml2, Man2b2, Mest, Mgmt, Micall1, Mipol1, Mkx, Mmp15, Mmp28, Mpv17l, Mst1, Mylk3, Nacad, NAT6, Nat9, Ncald, Ncoa1, Nek1, Nme4, Nol4l, Notch3, Notch4, Nr1d1,
Nr1h3, Olfm2, Oplah, Id3, Pard6g, Parp10, Pcsk6, Pdzk1ip1, Pgam2, Plaat3, Plch2, Plin4, Plppr2, Pltp, Plxnd1, Podn, Pold4, Pparg, Ppp2r2c, Prelp, Prkaa2, Ptgr2, Ptk2b, Ptpdc1, Rab17,
Rab37, Rac3, Rad9b, Rap1gap, Rasa4, Rcan2, Rgs5, Rln1, Robo3, RP23-328F3.4, Rtn4r, Rxra, S100a16, Samd12, Sardh, Sash1, Scand1, Scn1b, Scrn3, Sema3b, Sema3g, Senp8, Septin5, Sesn2, Sh3tc1,
Shisa2, Ski, Slc16a9, Slc29a4, Slc2a9, Slc37a2, Slc38a3, Slc52a3, Slc66a3, Slc6a12, Slc7a11, Smad6, Smad9, Smim14, Smpdl3a, Snai2, Snapc5, Sp6, Sqor, Srr, Ssc5d, Stoml1, Svop, Sytl1, Tap1,
Tbxa2r, Tctn1, Tef, Tex15, Thra, Tmem141, Tmem184a, Tmem40, Tmigd1, Tnxb, Trafd1, Trib3, Trim7, Ttc28, Usp2, Vamp5, Vldlr, Vnn1, Vwa5a, Wdr93, Zbtb4, Zcwpw1, Zfp385a, Zfp704, Zfp750

Down-regulated or lower (250):
1810055G02Rik, Abcg2, Abhd13, Actg2, Adam12, Adamtsl3, Adcyap1r1, Adgra3, Adgrl2, Afdn, Aif1l, Aifm1, Alg3, Alg6, Ankrd1, Anln, Ap1s2, Apob, Aqp5, Arg1, Arl6ip5, Arrdc4, Atp6-ps, Atrnl1, BC100451,
C1galt1c1, Calr, Ccnd1, Ccne1, Ccnf, Ccnj, Ccnyl1, Cdh2, Cdh24, Cdipt, Cdk6, Cds2, Cert1, Cgnl1, Chaf1a, Chaf1b, Chka, Chml, Chrnb1, Chtf18, Clasp1, Clcn3, Clcn5, Col7a1, Cpap,
Crim1, Crybg3, Cx3cl1, Dab2, Dctpp1, Dennd2b, Dna2, Dnajc3, Dock9, Donson, Eif4g1, Hlf, Epb41, Epb41l5, Epop, Ero1b, F2rl1, Fancm, Flna, Fmnl1, Fubp1, Furin, Gabre, Galnt4, Gcnt2,
Glipr1, Glul, GM28048, Gnptab, Golt1b, Grcc10, Gsto1, Gulp1, Gxylt1, H13, H2bc4, Hacd3, Herc3, Hhat, Hmbox1, Hs2st1, Hs6st1, Hsd17b12, Hsp90b1, Hspa1b, Hspa4l, Hspa5, Hyou1, Itga3, Itga7,
Ivns1abp, Jade1, Kbtbd8, Kcnj2, Kif14, Kif22, Ktn1, Lbr, Lemd3, Lfng, Lin9, Lipg, Lmln, Lmnb1, Lrp11, Lrp2, Lrp8, Ly6e, Ly75, Macc1, Macf1, Magt1, Man1a2, Mcm7, Met,
Mfap3l, Mfsd2a, Miip, Minpp1, Mis18bp1, Mki67, Mmd, Msh2, Msln, mt-Nd3, Mtcl1, Ndnf, Nectin3, Nedd4l, Nemp1, Neto2, Nnat, Nrm, Nrp1, Ormdl2, Ostc, Ostm1, Panx1, Pcdh19, Pde3b,
Pdzd8, Pif1, Piga, Plekha1, Plekhf1, Plk1, Polrmt, Pou2f1, Ppm1l, Prdx4, Prdx6, Prelid3a, Prmt6, Prr5l, Prss23, Pstpip2, Ptpn4, Ptprd, Pttg1ip, Pwwp3a, Pxdn, Rasal2, Rbm47, Rbmx, Rbpms2,
Rdm1, Reep4, Rictor, Rtn3, Sanbr, Sat1, Sco2, Sdf2l1, Sec61a1, Sec63, Selenof, Selenos, Sema3e, Setd6, Sfxn2, Sgms2, Sigmar1, Skp2, Slc16a1, Slc29a2, Slc31a1, Slc35e1, Slc38a1, Slc38a2, Slc38a7,
Slc72a1, Slc7a6, Slco3a1, Smc1a, Sms, Sort1, Spcs3, Specc1, Srpra, Ssr1, Ssr3, Sting1, Surf4, Syngr2, Syt14, Syvn1, Taf1d, Taf5, Tanc1, Tbc1d30, Tes, Tgfb3, Tgfbr2, Tjp1, Tjp2,
Tm4sf1, Tmem123, Tmem176a, Tmem47, Tmem62, Tmem72, Tmem97, Tpm1, Tram1, Trmt10a, Tspyl5, Ttbk1, Ttll4, Tuba4a, Txndc11, Txnip, Uchl5, Ugcg, Ugt8a, Ung, Ust, Vcl, Wnt10b, Zcchc3, Zdhhc13

Study: GSE121322
